Organism: Rattus norvegicus
Source: Enrichr library TG GATES 2020
Set type: genes differentially expressed in rat or human cells and tissues after a compound
Resource: https://toxico.nibiohn.go.jp/english/

Genes (62):
- Lgals2 (galectin 2)
- Fgf21 (fibroblast growth factor 21)
- Aurkb (aurora kinase B)
- Epha2 (Eph receptor A2)
- Me1 (malic enzyme 1)
- Pltp (phospholipid transfer protein)
- Tat (tyrosine aminotransferase)
- Cited2 (Cbp/p300 interacting transactivator with ED-rich tail 2)
- Ube2b (ubiquitin-conjugating enzyme E2B)
- Otud1 (OTU deubiquitinase 1)
- Axin2 (axin 2)
- Trim59 (tripartite motif-containing 59)
- Tm7sf2 (transmembrane 7 superfamily member 2)
- Fabp2 (fatty acid binding protein 2)
- Eci1 (enoyl-CoA delta isomerase 1)
- Arrdc3 (arrestin domain containing 3)
- Mgam (maltase-glucoamylase)
- Tspan33 (tetraspanin 33)
- Rab30 (RAB30, member RAS oncogene family)
- Sds (serine dehydratase)
- Cxcl13 (C-X-C motif chemokine ligand 13)
- Pira2 (paired-Ig-like receptor A2)
- Hsd17b2 (hydroxysteroid (17-beta) dehydrogenase 2)
- Ube2t (ubiquitin-conjugating enzyme E2T)
- Decr1 (2,4-dienoyl-CoA reductase 1)
- Spmip11 (sperm microtubule inner protein 11)
- Jund (JunD proto-oncogene, AP-1 transcription factor subunit)
- Sesn2 (sestrin 2)
- Akr1c3l1 (aldo-keto reductase family 1 member C3-like 1)
- B4galt5 (beta-1,4-galactosyltransferase 5)
- Ehhadh (enoyl-CoA hydratase and 3-hydroxyacyl CoA dehydrogenase)
- Efna1 (ephrin A1)
- Vnn1 (vanin 1)
- Eif4ebp3 (eukaryotic translation initiation factor 4E binding protein 3)
- Lancl1 (LanC like glutathione S-transferase 1)
- Id2 (inhibitor of DNA binding 2)
- Poteml2 (POTE ankyrin domain family member M like 2)
- Pclaf (PCNA clamp associated factor)
- Cmc1 (C-x(9)-C motif containing 1)
- Lmo7 (LIM domain 7)
- Lin7a (lin-7 cell polarity scaffold A)
- Rell1 (RELT-like 1)
- Esrrg (estrogen-related receptor gamma)
- MUP8
- Cdkl5 (cyclin-dependent kinase-like 5)
- Ifi44l (interferon-induced protein 44-like)
- Gas6 (growth arrest specific 6)
- Mafb (MAF bZIP transcription factor B)
- Tmt1b (thiol methyltransferase 1B)
- Rdh5 (retinol dehydrogenase 5)
- Igfbp1 (insulin-like growth factor binding protein 1)
- Prps2 (phosphoribosyl pyrophosphate synthetase 2)
- Fxyd2 (FXYD domain-containing ion transport regulator 2)
- Gimap4 (GTPase, IMAP family member 4)
- Nusap1 (nucleolar and spindle associated protein 1)
- Cyp4a1 (cytochrome P450, family 4, subfamily a, polypeptide 1)
- Inhbe (inhibin subunit beta E)
- Pdzrn3 (PDZ domain containing RING finger 3)
- Klf10 (KLF transcription factor 10)
- Prc1 (protein regulator of cytokinesis 1)
- Jam2 (junctional adhesion molecule 2)
- Aqp1 (aquaporin 1)

Set: 3d RGZ
